Gene list: GPC1
Species: Homo sapiens
Database: Harmonizome dataset LINCS L1000 CMAP CRISPR Knockout Consensus Signatures
Description: glypican 1. Cell surface heparan sulfate proteoglycans are composed of a membrane-associated protein core substituted with a variable number of heparan sulfate chains. Members of the glypican-related integral membrane proteoglycan family (GRIPS) contain a core protein anchored to the cytoplasmic membrane via a glycosyl phosphatidylinositol linkage. These proteins may play a role in the control of cell division and growth regulation. [provided by RefSeq, Jul 2008] (NCBI Entrez Gene Database, 2817)
Link: https://ncbi.nlm.nih.gov/gene/2817
Set type: gene perturbation
Association: gene-gene associations by differential expression of gene A following perturbation of gene B
Measurement: gene expression by L1000 assay

Increased expression (249):
S100A8, DNAJA3, RPS4Y1, LTF, TMEM158, MAGEA3, NRGN, NMU, CD9, JCHAIN, MICAL2, RAD23B, CDC20, GZMK, PDIA3, CCR5, IL7R, IGSF6, CHI3L1, LSP1, CD52, LGALS13, S100A9, CCR2, CLEC7A,
APOBEC3G, CXCL9, MARCHF1, LPAR6, FCER1A, ENC1, HS2ST1, SELL, CA2, ADORA2B, LY75, BAX, CCL5, NUCKS1, HOPX, EIF1AY, KLRB1, CLEC4A, NUSAP1, PRPF19, ACP5, LMNB1, PRKACB, S100A2, GANAB,
IL2RB, GNPTAB, HBD, SOCS1, SH3BGRL, CCDC47, CD2, SDC1, DCK, NVL, KRT7, ADO, EPAS1, LEF1, CLEC10A, CRK, TSPAN4, LGALS2, CSTA, CD40, RNASE6, BCL11B, KRT19, PROM1, NPTX2,
APMAP, FOXG1, KDM5D, NETO2, SMARCD2, PRKCB, FGL2, CTSD, MMP9, TMED9, MMP7, RTN1, IQGAP2, CCR7, PAN2, FMO3, GZMB, BCHE, ACTN1, SNCA, RNF167, ARRB2, H1-10, GTPBP8, CD3E,
SPOCK2, CREBL2, SKIC8, CXADR, TFEC, ZNF274, ICOS, POU2AF1, MZB1, SLC6A8, KRT5, ITK, IL10RA, PTPRO, GPR18, PCP4, CD48, IL27RA, TRAPPC3, TMT1A, NKX3-1, QPCT, MUC5B, CTSS, MYBL1,
SEPTIN9, RXRA, CD86, ASGR2, PHF20, CXCL10, PLBD1, AHSP, ARFGAP3, RBM3, SPTSSA, ADAMDEC1, SPCS3, IGLL1, CASP8, CTSH, KYNU, FGG, GIMAP6, APOC1, GUK1, CA12, FPR1, GINS1, HNRNPA0,
DCXR, HBB, H2AZ2, CD7, HLA-DQB2, MMP12, LST1, SLC6A15, PLA2G7, CD3D, SCAND1, KMO, LDOC1, RIPK4, TIPRL, RNF130, SERPINB5, CDC42, GPR65, FXYD5, TNFRSF17, GZMA, ACP2, LTB, POLG2,
GABRP, TLR1, TRIB2, CD300A, HIRA, STAT4, GLUL, GNAO1, XCL1, IGFBP1, TOR3A, PLAAT4, PHB2, HMGN4, HTRA1, KRT13, NEK2, NELL2, KLHDC3, ALAS2, APOBEC3B, CLCA2, DSTN, CCNI, CSRP3,
ZNF91, STAT5B, CCL19, SNX10, PTMS, TMEM45A, G6PD, KCNN4, ITGA8, CXCL13, CLMN, FCN1, DOCK4, RFC2, ITGAE, KIF20A, CD247, HLA-DMB, MPI, IL2RG, ENG, DHFR, DIPK1A, GNLY, CD8A,
BIRC5, SRP72, FYB1, BIN2, POLR2I, DGKZ, PRF1, CMPK1, FN1, CPVL, MYCL, PON3, CSF2RB, TGFB1, CD27, TSC22D1, MAD2L1, RAP2A, FAM120A, PRPS2, CDC7, MAGEA12, SLC15A2, CDHR1

Decreased expression (250):
XIC, CHAC1, MATN2, STC2, COL15A1, IFI27, PDGFD, ANXA1, RALB, HSPA1A, ASS1, PIK3C2B, HSPB8, COL3A1, PSAT1, AHNAK2, ANK2, MGLL, SPRED2, CTSG, EPB41L3, PFKFB3, C14orf132, ADIPOQ, RTN2,
CNTN1, COL5A2, THBS4, NAV3, MSX1, ATF3, G0S2, HSPA2, SLC7A11, LUM, STAT3, NEFH, SCGB2A1, TUBB2B, ADIRF, OLFML3, TBX3, CLIC5, SLC75A1, TPBG, CADM1, TCIM, ADAMTS5, DOK5, S100A11,
CRABP2, ATP1A2, EGFL6, PLIN1, DST, RGCC, ALDH1A1, RGS5, IL1R1, TENT5A, PTPRD, PBX3, PCOLCE, ASNS, RHOBTB3, MMP3, COL1A1, FMO2, GPRC5B, CFD, KLK6, OXTR, SOX17, FIS1, CHD7,
DDX21, AKR1C2, EFNB2, STXBP6, BIK, JMJD1C, MEIS1, OGN, POSTN, TFF3, SCD, CXCL14, DEFB1, STC1, JAM2, FILIP1L, FBXL12, PHIP, DOCK9, TUBB2A, SPATS2L, SPTBN1, ADGRL2, MYOF, AZU1,
PTN, PCK1, TENM3, MPDZ, DMTF1, PTCH1, SELENOP, LMCD1, AKR1B1, AGTR1, LRIG1, GNG11, MNAT1, CPD, GPATCH8, FABP4, PALMD, AOC1, SAMD4A, NES, CHRNA3, TIMP4, DAAM2, DCN, ARHGEF12,
NECTIN3, MPPED2, TUBB3, POLR2D, PDGFRL, GPRC5A, HSPB1, IGF1, ABHD4, TRIM29, EEF1A2, DYNLL1, FBN2, VLDLR, ASRGL1, BASP1, SPARCL1, RCAN1, C1S, MYO1B, ANXA3, MLEC, OPHN1, ATP2A2, COL14A1,
ACKR3, STX18, AKR1C1, SPON1, PLAAT3, CLU, CCN2, COL9A3, TGFBR3, ENPP2, MSANTD2, CAV1, VWF, CXCL8, SEMA6A, ITSN1, CIDEC, COLEC12, SYNM, SERPINB8, ZNF532, AFF1, ITIH5, TJP2, CD36,
GYG2, AMOTL2, GOLGA8A, TTC39A, ANXA2, CDH2, GAB2, FOSB, SPRY2, CCNA1, H2BC12, DMPK, AKAP8, FMOD, ZIC1, GOLGA8H, IGF1R, SEMA5A, TSC22D2, SYBU, ARMCX2, USP9X, PLTP, KANK1, PPARG,
UCHL1, MAP7, TSPAN3, SERPING1, AQP1, PLAG1, PLLP, SCD5, CAPN6, TNNT1, RASSF2, S100A10, PCDH9, ABCA8, AGAP1, ARHGEF2, RUNX1T1, MECOM, CALB1, GPC3, FABP5, PCSK5, CRISPLD2, GRIA2, JAK1,
FGFR1, STUM, SSPN, RNASE3, SORBS1, MAP1LC3B, AKR1B10, DDIT3, LYPD1, LAMA2, ABCA1, NCOA2, FBLN1, GLA, MAP1A, DNAJB2, FAT4, KIF2C, COL5A1, COL4A1, IGF2BP3, SCGB1D2, ID4, CRYBG3, GRAMD2B
